CPC014 SKB 24H-BRD-A36059655-10.0
Homo sapiens, Enrichr library LINCS L1000 Chem Pert

Set type: genes differentially expressed after treatment with a drug or compound
Resource: https://clue.io/

Up-regulated or higher (29):
- ANXA11 (annexin A11)
- AP1S2 (adaptor related protein complex 1 subunit sigma 2)
- ATF4 (activating transcription factor 4)
- ATXN7L1 (ataxin 7 like 1)
- BAD (BCL2 associated agonist of cell death)
- BAG3 (BAG cochaperone 3)
- BMP7 (bone morphogenetic protein 7)
- C6orf62 (chromosome 6 open reading frame 62)
- CASP6 (caspase 6)
- CLEC11A (C-type lectin domain containing 11A)
- CTAGE11P (CTAGE family member 11, pseudogene)
- DSP (desmoplakin)
- ELK4 (ETS transcription factor ELK4)
- HDC (histidine decarboxylase)
- POLR1HASP (POLR1H antisense, pseudogene)
- RAB11FIP2 (RAB11 family interacting protein 2)
- RAB27A (RAB27A, member RAS oncogene family)
- REX1BD (required for excision 1-B domain containing)
- TRMT5 (tRNA methyltransferase 5)
- ZNF839 (zinc finger protein 839)
- ZNF84 (zinc finger protein 84)
- ZNF93 (zinc finger protein 93)
- ZNHIT1 (zinc finger HIT-type containing 1)
- ZNRF4 (zinc and ring finger 4)
- ZP2 (zona pellucida glycoprotein 2)
- ZPBP (zona pellucida binding protein)
- ZRSR2 (zinc finger CCCH-type, RNA binding motif and serine/arginine rich 2)
- ZSCAN12 (zinc finger and SCAN domain containing 12)
- ZYX (zyxin)

Down-regulated or lower (23):
- AURKA (aurora kinase A)
- CD84 (CD84 molecule)
- CMAS (cytidine monophosphate N-acetylneuraminic acid synthetase)
- CPA2 (carboxypeptidase A2)
- EPHA3 (EPH receptor A3)
- FOXM1 (forkhead box M1)
- IFT81 (intraflagellar transport 81)
- KARS1 (lysyl-tRNA synthetase 1)
- KCNJ13 (potassium inwardly rectifying channel subfamily J member 13)
- KCNJ14 (potassium inwardly rectifying channel subfamily J member 14)
- LARP1 (La ribonucleoprotein 1, translational regulator)
- MOG (myelin oligodendrocyte glycoprotein)
- MVB12B (multivesicular body subunit 12B)
- NR3C1 (nuclear receptor subfamily 3 group C member 1)
- NRXN2 (neurexin 2)
- RPL18 (ribosomal protein L18)
- SLC22A1 (solute carrier family 22 member 1)
- SMYD3 (SET and MYND domain containing 3)
- SYNRG (synergin gamma)
- TBC1D1 (TBC1 domain family member 1)
- TOX4 (TOX high mobility group box family member 4)
- TP53BP2 (tumor protein p53 binding protein 2)
- ZXDC (ZXD family zinc finger C)
